Organism: Homo sapiens
Source: Harmonizome dataset Carcinogenome Chemical Perturbation Carcinogenicity Signatures
Set type: small molecule perturbation
Association: gene-small molecule perturbation associations by differential expression of gene following small molecule perturbation
Measurement: gene expression by L1000 assay

Increased expression (32):
PPARG SLC27A3 CYCS GPER1 IKBKE AGL P4HTM TEX10 CARMIL1 DYNLT3 BZW2 CSK UBQLN2 CHMP6 CRTAP LCN2 FZD7 NUDT9 RPP38 DIPK1A MAP7 IKZF1 FRS2 MAMLD1 EGF
SKIC2 GNAI1 MAPKAPK5 TGFBR2 TIAM1 NPDC1 CNPY3

Decreased expression (24):
- IARS2 (isoleucyl-tRNA synthetase 2, mitochondrial)
- DNTTIP2 (deoxynucleotidyltransferase terminal interacting protein 2)
- SLC35F2 (solute carrier family 35 member F2)
- TLR4 (toll like receptor 4)
- TUBB6 (tubulin beta 6 class V)
- TRIB3 (tribbles pseudokinase 3)
- ZNF586 (zinc finger protein 586)
- CDC20 (cell division cycle 20)
- TARBP1 (tRNA guanosine 2 -O-methyltransferase TARBP1)
- CCNB2 (cyclin B2)
- MAPK13 (mitogen-activated protein kinase 13)
- SLC7A5 (solute carrier family 7 member 5)
- RNF167 (ring finger protein 167)
- FGFR4 (fibroblast growth factor receptor 4)
- GNAS (GNAS complex locus)
- FDFT1 (farnesyl-diphosphate farnesyltransferase 1)
- OXA1L (OXA1L mitochondrial inner membrane insertase)
- MAP4K4 (mitogen-activated protein kinase kinase kinase kinase 4)
- DSG2 (desmoglein 2)
- SCAND1 (SCAN domain containing 1)
- ICAM3 (intercellular adhesion molecule 3)
- RPS5 (ribosomal protein S5)
- RBM15 (RNA binding motif protein 15)
- HMG20B (high mobility group 20B)

Gene list: CRCGN010_HEPG2_24H:F24
furfural 1.21 um perturbation at 24 h in HEPG2 (Carcinogenome)
